Quetiapine
Homo sapiens, Enrichr library LINCS L1000 Chem Pert Consensus Sigs

Set type: genes differentially expressed after treatment with a drug or compound
Resource: https://maayanlab.cloud/sigcom-lincs/#/Download

Up-regulated or higher (247):
ACAT2, ACTA1, ACTN2, ADAT1, ADM, AK1, AK4, ALDH1A2, AMIGO2, APOBEC2, APOBEC3B, ARPC1A, ASPH, ASPM, ATAD2, ATP2A1, ATXN10, BANF1, BANK1, BCL7A, BIN1, BIRC5, BPI, BUB1, BUB1B,
CA11, CAP2, CAPG, CASQ2, CCL19, CCNA2, CCNB2, CCNF, CD19, CD38, CD44, CD79A, CDC20, CDC42EP3, CDCA3, CDCA8, CDK1, CDKN3, CEACAM8, CENPE, CENPF, CENPU, CEP55, CHGB, CHIT1,
CITED2, CKM, CNPY3, COBLL1, CRABP2, CRYAB, CS, CSRP3, CTSZ, CYP51A1, DBF4, DCK, DEFA4, DENND1B, DEPDC1, DHRS3, DLGAP5, DNAJC9, EEF1A2, EFHD2, ENO3, ESPL1, FAM13A, FEN1, FIS1,
FOXA1, FOXM1, FPGS, GABRP, GALNT14, GINS2, GMNN, GNG11, GTPBP8, GTSE1, HBB, HES1, HJURP, HMGA1, HMGB1, HMGB2, HMGCR, HMMR, HOXB2, HOXC10, HOXC6, HSPB3, HSPB6, HSPB7, IDI1,
IFIT1, IFRD2, IGFBP4, IGLL1, IL7R, IPO13, ITGAE, JPT1, KCNJ16, KIF20A, KIF4A, KLHL41, KRT13, KRT15, KRT19, KYNU, LBH, LCN2, LDB3, LMNB1, LMNB2, LTF, LUM, LYN, MAD2L1,
MAGEA3, MALL, MAP3K5, MB, MCM2, MCM5, MCM6, MDK, MEIS2, MELK, MEX3D, MS4A1, MYBL1, MYBPC1, MYBPC2, MYH2, MYL1, MYL4, MYL6B, MYOF, NAV3, NCAPG, NEFH, NEK2, NES,
NPY, NR2F1, NRIP3, NT5E, NUCKS1, NUP155, NUP50, NUPR1, NUSAP1, P2RX5, PARP2, PAX5, PBK, PCLAF, PDAP1, PEG10, PFKP, PFN2, PIGB, PKM, PLK1, POLE2, PPP3CB, PRC1, PSG5,
PSRC1, PTTG1, RACGAP1, RAD23B, RANBP1, RARRES1, RASGRP1, RGS13, RHOBTB3, RNPEP, RPA2, RPIA, RRM1, RRM2, RTN2, SAMD4A, SERBP1, SERPINB2, SET, SFRP1, SHOX2, SKP2, SLC25A46, SLC2A4RG, SLC2A5,
SLC38A1, SLC3A1, SLC4A4, SLN, SMURF2, SNAP25, SPAG5, SPDL1, SPIB, SRC, STEAP3, SUPT16H, SUPV3L1, SVIL, TACC3, TBC1D9, TBL1XR1, TCL1A, TK1, TMEM131L, TMEM158, TNC, TNNC2, TNNI1, TNNT1,
TOP2A, TPX2, TRIP13, TRIP6, TRMT5, TROAP, TTK, TTN, TUBB, TYMS, UBE2C, USP13, VASP, VPREB1, VPREB3, WASF1, WEE1, WFDC2, XRCC6, YME1L1, ZBTB18, ZWINT

Down-regulated or lower (246):
A2M, ABAT, ABCG1, ABHD4, ABHD6, ADGRF5, AHCYL2, AKR1B10, AMPD2, ANOS1, APBB2, AREG, ARHGEF3, ARHGEF40, ARL4A, ASPN, ATF3, ATP10D, ATP1A1, ATP1B3, ATP6V0B, ATXN1, BCAT1, BGN, BTG3,
C1QTNF3, C5AR1, CADM1, CALCRL, CALML5, CAMLG, CD36, CD55, CD93, CDH5, CDIPT, CDKN1A, CFH, CHST11, CLDN10, CLDND1, CLEC2B, CLIC5, CLU, COBL, COL11A1, COL15A1, COL2A1, COL9A3, COQ8A,
COXFA4L2, CP, CPT1A, CRISPLD2, CST1, CXADR, CXCL14, CXCL2, DAPK1, DCTN6, DDX10, DLX2, DNAJB9, DOCK9, DSG1, DSP, DSTN, DYNLRB1, E2F2, ECPAS, EDN3, EFNA1, EGR3, ELMO1, ETV5,
F2RL1, FAM107A, FASTKD5, FBXW7, FCGR2A, FGA, FGF9, FGFR1, FGFR3, FGG, FKBP11, FKBP1B, FLG, FYN, FZD10, GAD1, GMFG, GOLGA8H, GOLPH3, GOLT1B, GPM6B, GPR137B, GPX2, GTF2B, HAL,
HBEGF, HERPUD1, HEY1, HIGD1A, HMOX1, HOMER1, HPGD, HSD17B11, HSPA13, HSPA1A, HSPA6, IER3, IFI27, IL1R1, IL6, INHBA, INSR, IP6K2, IQGAP2, IRS2, ITGAV, ITGB1BP1, ITM2C, JAG1, JAM2,
KAZN, KIF5C, KLC1, KLF10, KLF4, KRT1, KRT2, LIMS1, LMO4, LZTFL1, MAPKAPK2, MAST4, MCOLN1, MECOM, MERTK, MFAP3L, MLLT11, MMP3, MPPED2, MSLN, MT1M, MTUS1, MXRA5, N4BP2L2, NAMPT,
NCK2, NDEL1, NDP, NEDD9, NFIL3, NID1, NOTCH1, NPIPA1, NPTX2, NR4A2, NRBF2, NSG1, OLFML2B, OSBPL2, PCCA, PCK1, PCSK6, PDCD4, PDPN, PDZD2, PELI1, PER1, PIGP, PIP5K1B, PLA2G2A,
PLCB1, PLPP1, PLSCR4, POLR1D, PROM1, PTGS2, PTPRE, QKI, RAB11FIP1, RABAC1, RAPGEF2, RBP4, REXO2, S100P, SARAF, SAT1, SCNN1A, SDC2, SEC14L1, SELENOP, SEMA4D, SEMA6A, SERINC5, SERPINB4, SERPINB5,
SERPING1, SESN1, SFN, SIDT2, SIK1, SIK3, SLC26A2, SLC30A1, SLC31A2, SLC39A14, SNAI2, SNRK, SORBS1, SOX9, SPARC, SPARCL1, SPATA2L, SPON1, SPP1, SPRR1B, SPRY1, SRGN, STAB1, STC1, STK10,
SUCO, TCTA, THBD, TIE1, TIPARP, TMEM100, TMEM45A, TMT1A, TNFAIP3, TNFRSF10B, TNS3, TREM1, TRIB3, TUBB2B, TYRP1, UBE2E3, WDR19, WIF1, WIPI1, XPNPEP1, YTHDF1
